# BRD-K69840642_HDAC6 inhibitor ISOX_CL34_6.0_h_10.0_um

Organism: Homo sapiens
Source: Harmonizome dataset LINCS L1000 CMAP Signatures of Differentially Expressed Genes for Small Molecules
Set type: small molecule perturbation
Association: gene-small molecule associations by differential expression of gene following small molecule perturbation
Measurement: gene expression by L1000 assay

Increased expression (74):
SLC2A3, TXNIP, SEPTIN6, GLRX, CALD1, WIF1, SMARCA1, PEG3, RBP4, TSPYL5, IGFBP4, GSTM3, LPIN2, TDO2, UCHL1, SST, PBX1, ITM2A, EZR, GSTA1, HAMP, CYP1B1, COL5A2, EFHD1, CCN1,
SERPINB9, SPOCK2, NRN1, DKK1, CES1, ATXN1, GNAI2, MARCKS, PHACTR1, FOLR1, SYNE3, LAPTM4B, MAGEA3, PHACTR2, SERPINI1, ST6GALNAC5, MAL, ACTR2, MGP, DAPK1, PCK1, NNMT, SERPINA3, IL1R1, ABAT,
IGF2BP3, TMPRSS3, CLU, FKBP1B, DLK1, IL6ST, SH2D1A, AMIGO2, PECR, TGFB1, PDZK1, MEG3, THBS1, TIMP3, CDC42EP3, SIPA1L1, SERPINA5, TFAP2B, DEFB1, ENPP1, 1060P11.3, FYN, BMPR2, ZNF331

Decreased expression (78):
ACD, ADORA2B, AGPAT5, APEX1, ATP10B, ATP5F1D, BOP1, CANT1, CCNB1IP1, CCNB2, CD320, CDH17, CEACAM5, CHAC1, CLTB, CNDP2, CSRP2, CYC1, CYCS, DDX39A, DLD, DUOX2, DUSP6, EIF5, ENOPH1,
FABP5, GPA33, GREM1, HEPH, HSPA9, IMP4, INAVA, IPO13, KLF5, KRT14, KRT6B, LCN2, LONP1, LRP4, LSM5, MCM7, MMP7, MRPS35, NDUFA9, NETO2, NOP16, OLFM4, PCCB, PDIA6, PDZK1IP1,
PIK3C2B, PLBD1, PLN, PON2, PRDX2, PRR7, PUF60, PWP1, QTRT1, RFC2, RPIA, RRM2, SDF2L1, SERPINB5, SMAGP, SNRPD1, SPINK1, SPR, SPRY2, TCN1, TGFBI, TIMM13, TIMM9, TRAPPC3, TRIB3,
TRIM29, TXNL4A, VDAC1
